# CPC006 HA1E 6H-BRD-K00317371-10.0

Organism: Homo sapiens
Source: Enrichr library LINCS L1000 Chem Pert
Set type: genes differentially expressed after treatment with a drug or compound
Resource: https://clue.io/

Up-regulated or higher (40):
DSG2 PLP1 SPINK2 ADH5 POLD4 AGL ADCY2 SLC29A1 HSP90B1 SLC38A6 BNC2 IGHM ALDOB AREG EML3 SSTR3 AASS RFPL2 MAPRE3 SLC22A1 NFIL3 DICER1 PTK2B ACTL6B HSPH1
EHD2 PLS3 CD84 DENR SYNGR3 ERC2 MELK KANSL1L PLSCR2 PLXDC1 AMZ2 ERGIC3 CEP97 C2orf68 EP300

Down-regulated or lower (18):
- ALDH9A1 (aldehyde dehydrogenase 9 family member A1)
- BAHCC1 (BAH domain and coiled-coil containing 1)
- PSMD9 (proteasome 26S subunit, non-ATPase 9)
- CEACAM5 (CEA cell adhesion molecule 5)
- ITGA6 (integrin subunit alpha 6)
- MBNL1 (muscleblind like splicing regulator 1)
- HUS1 (HUS1 checkpoint clamp component)
- ENPP1 (ectonucleotide pyrophosphatase/phosphodiesterase 1)
- RASSF2 (Ras association domain family member 2)
- ANAPC5 (anaphase promoting complex subunit 5)
- ARID5B (AT-rich interaction domain 5B)
- CDC14A (cell division cycle 14A)
- ALDOA (aldolase, fructose-bisphosphate A)
- CLEC1B (C-type lectin domain family 1 member B)
- ASS1 (argininosuccinate synthase 1)
- RAB3GAP2 (RAB3 GTPase activating non-catalytic protein subunit 2)
- QTGAL (queuosine-tRNA galactosyltransferase)
- ECD (ecdysoneless cell cycle regulator)
